Set: CPC014 VCAP 24H-mls-0091943.0001-10.0
Species: Homo sapiens
Database: Enrichr library LINCS L1000 Chem Pert
Set type: genes differentially expressed after treatment with a drug or compound
Resource: https://clue.io/

Up-regulated or higher (44):
- BABAM2 (BRISC and BRCA1 A complex member 2)
- GCAT (glycine C-acetyltransferase)
- ATF7IP (activating transcription factor 7 interacting protein)
- TGM2 (transglutaminase 2)
- IGLV6-57 (immunoglobulin lambda variable 6-57)
- CAPRIN1 (cell cycle associated protein 1)
- TRAPPC6A (trafficking protein particle complex subunit 6A)
- RTN3 (reticulon 3)
- PROS1 (protein S)
- NPRL3 (NPR3 like, GATOR1 complex subunit)
- CRTAP (cartilage associated protein)
- CCDC144A (coiled-coil domain containing 144A)
- BLCAP (BLCAP apoptosis inducing factor)
- LSM14A (LSM14A mRNA processing body assembly factor)
- RPA1 (replication protein A1)
- CCNA2 (cyclin A2)
- LMF2 (lipase maturation factor 2)
- PLA2G2E (phospholipase A2 group IIE)
- P2RY13 (purinergic receptor P2Y13)
- DCTN5 (dynactin subunit 5)
- ASAP2 (ArfGAP with SH3 domain, ankyrin repeat and PH domain 2)
- CST8 (cystatin 8)
- C6orf47 (chromosome 6 open reading frame 47)
- PSMB5 (proteasome 20S subunit beta 5)
- CASP6 (caspase 6)
- NUP210 (nucleoporin 210)
- ALOX5AP (arachidonate 5-lipoxygenase activating protein)
- JPT2 (Jupiter microtubule associated homolog 2)
- DNAJB5 (DnaJ heat shock protein family (Hsp40) member B5)
- PIGB (phosphatidylinositol glycan anchor biosynthesis class B)
- HEXA (hexosaminidase subunit alpha)
- CFLAR (CASP8 and FADD like apoptosis regulator)
- ANKRA2 (ankyrin repeat family A member 2)
- NOSIP (nitric oxide synthase interacting protein)
- PTPN2 (protein tyrosine phosphatase non-receptor type 2)
- GRM4 (glutamate metabotropic receptor 4)
- MOG (myelin oligodendrocyte glycoprotein)
- PIGF (phosphatidylinositol glycan anchor biosynthesis class F)
- CAPN10 (calpain 10)
- CD8B (CD8 subunit beta)
- CEP72 (centrosomal protein 72)
- ACTL8 (actin like 8)
- KLHL27 (kelch like family member 27)
- AZU1 (azurocidin 1)

Down-regulated or lower (94):
- ABCC6 (ATP binding cassette subfamily C member 6)
- ACTB (actin beta)
- ADAM5 (ADAM metallopeptidase domain 5 (pseudogene))
- ADCY1 (adenylate cyclase 1)
- ADGRE3 (adhesion G protein-coupled receptor E3)
- ADRA1A (adrenoceptor alpha 1A)
- ADRB2 (adrenoceptor beta 2)
- AKT1 (AKT serine/threonine kinase 1)
- AMD1 (adenosylmethionine decarboxylase 1)
- AMH (anti-Mullerian hormone)
- ANKHD1 (ankyrin repeat and KH domain containing 1)
- APAF1 (apoptotic peptidase activating factor 1)
- ARF6 (ARF GTPase 6)
- ARHGEF40 (Rho guanine nucleotide exchange factor 40)
- ARL1 (ARF like GTPase 1)
- ARMC8 (armadillo repeat containing 8)
- ATP6V1D (ATPase H+ transporting V1 subunit D)
- BCL6 (BCL6 transcription repressor)
- BMP1 (bone morphogenetic protein 1)
- C19orf53 (chromosome 19 open reading frame 53)
- C2CD2 (C2 calcium dependent domain containing 2)
- CALR (calreticulin)
- CASKIN2 (CASK interacting protein 2)
- CASP3 (caspase 3)
- CD47 (CD47 molecule)
- CD86 (CD86 molecule)
- CDC25A (cell division cycle 25A)
- CDKL5 (cyclin dependent kinase like 5)
- CDKN2D (cyclin dependent kinase inhibitor 2D)
- CEBPE (CCAAT enhancer binding protein epsilon)
- CES3 (carboxylesterase 3)
- CETN3 (centrin 3)
- CHD9 (chromodomain helicase DNA binding protein 9)
- CHMP6 (charged multivesicular body protein 6)
- CIAO3 (cytosolic iron-sulfur assembly component 3)
- CLTCL1 (clathrin heavy chain like 1)
- CNOT4 (CCR4-NOT transcription complex subunit 4)
- COASY (Coenzyme A synthase)
- CRISP3 (cysteine rich secretory protein 3)
- CRK (CRK proto-oncogene, adaptor protein)
- CRYBB1 (crystallin beta B1)
- CTTN (cortactin)
- DCAKD (dephospho-CoA kinase domain containing)
- DEGS1 (delta 4-desaturase, sphingolipid 1)
- DENR (density regulated re-initiation and release factor)
- DPY19L2P2 (DPY19L2 pseudogene 2)
- DUSP3 (dual specificity phosphatase 3)
- EED (embryonic ectoderm development)
- EGFR (epidermal growth factor receptor)
- ESRRA (estrogen related receptor alpha)
- FAM234B (family with sequence similarity 234 member B)
- FOLH1 (folate hydrolase 1)
- GABRG2 (gamma-aminobutyric acid type A receptor subunit gamma2)
- GAP43 (growth associated protein 43)
- GAS7 (growth arrest specific 7)
- GFPT1 (glutamine--fructose-6-phosphate transaminase 1)
- GK (glycerol kinase)
- GMIP (GEM interacting protein)
- GNPDA1 (glucosamine-6-phosphate deaminase 1)
- GOLGB1 (golgin B1)
- GPX7 (glutathione peroxidase 7)
- GUCY1A2 (guanylate cyclase 1 soluble subunit alpha 2)
- H2AC4 (H2A clustered histone 4)
- H2AC6 (H2A clustered histone 6)
- H2AC8 (H2A clustered histone 8)
- H2BC5 (H2B clustered histone 5)
- HGF (hepatocyte growth factor)
- IL1B (interleukin 1 beta)
- JMJD6 (jumonji domain containing 6, arginine demethylase and lysine hydroxylase)
- KIFBP (kinesin family binding protein)
- KNOP1 (lysine rich nucleolar protein 1)
- LAGE3 (L antigen family member 3)
- MYL9 (myosin light chain 9)
- OXCT1 (3-oxoacid CoA-transferase 1)
- PIP4K2B (phosphatidylinositol-5-phosphate 4-kinase type 2 beta)
- PPP1R13B (protein phosphatase 1 regulatory subunit 13B)
- PSME2 (proteasome activator subunit 2)
- PSMG1 (proteasome assembly chaperone 1)
- PTPRC (protein tyrosine phosphatase receptor type C)
- PTPRK (protein tyrosine phosphatase receptor type K)
- QTMAN (queuosine-tRNA mannosyltransferase)
- REEP5 (receptor accessory protein 5)
- RPL39L (ribosomal protein L39 like)
- RRP8 (ribosomal RNA processing 8)
- SHB (SH2 domain containing adaptor protein B)
- SMNDC1 (survival motor neuron domain containing 1)
- SNCA (synuclein alpha)
- SPTAN1 (spectrin alpha, non-erythrocytic 1)
- STAT5B (signal transducer and activator of transcription 5B)
- TGFBR2 (transforming growth factor beta receptor 2)
- TIMM17B (translocase of inner mitochondrial membrane 17B)
- TPD52L2 (TPD52 like 2)
- UBE3B (ubiquitin protein ligase E3B)
- ZC2HC1C (zinc finger C2HC-type containing 1C)
